ZBTB20_Deficiency_GDS3718_517_mouse_Developing hippocampus
Mus musculus (genes given as human orthologs), Harmonizome dataset GEO Signatures of Differentially Expressed Genes for Gene Perturbations

Study: GDS3718
Link: http://www.ncbi.nlm.nih.gov/geo/query/acc.cgi?acc=GDS3718
Set type: gene perturbation
Association: gene-gene associations by differential expression of gene A following perturbation of gene B
Measurement: gene expression by microarray

Increased expression (183):
PHF10, USP14, DEUP1, TIMP2, CDO1, DNAJC18, KRT7, PPP1R42, CCNG2, PHF12, NRAS, IQCF1, HOOK2, JUND, CD200R1L, EPPK1, CCDC146, CDH15, UBE2L6, CMA1, ATXN2L, DAGLA, HMGXB3, SERPINB2, PPARG,
NR1H2, CALHM5, GLB1L3, HSPD1, CEP19, ZNF750, ARSI, PADI2, PYROXD1, UBE2D4, AKR1B1, NARF, DMKN, SPA17, PGRMC1, EML5, TM9SF1, TMEM231, EDF1, DPY19L2, TMEM50B, DYNLT5, ZSCAN5B, CLPTM1, PPP1R35,
PAFAH1B2, KLK11, IQUB, NCF2, LTB4R, GPA33, EEF1A2, FXYD7, GLOD4, TELO2, CMPK2, SVOPL, PGK2, CD300LF, KCNJ2, ZNF18, MYL2, SCX, BRD9, LRGUK, SAXO4, EIF4G1, NUCB2, RAB36, CD226,
CABLES2, CASD1, CILP, RAB24, BCL9, PPP2R5E, TMEM212, LRFN5, PIK3CB, HPGDS, XRN2, HDAC8, HOXB13, DNAJC8, UMODL1, KERA, HOXC8, CLUH, TNFRSF13B, TJP2, CCNO, RSPH3, LYG1, ZNF280D, ABITRAM,
STK33, ANKRD6, METAP2, STRN4, ATP5F1B, LRIT2, WNK4, POPDC2, GATA4, RGS13, FEZ1, ZFP41, TMEM161B, ADAMTSL4, POLE, ERGIC1, NLRP4, GTPBP2, BSND, LEFTY1, DHCR7, IMPDH2, BCL11A, UFM1, WHR1,
TBCC, CNOT7, SATB1, SREBF2, TARDBP, NAA60, PLK3, EFHC2, COQ7, NALCN, NAA20, SFTPD, LRRIQ4, STMN1, MINAR2, CD83, ENTPD6, KRTAP3-1, ZXDC, DNAI3, AHRR, RSPH1, ACTG1, HINT1, FANCL,
MMP13, HRH4, TMEM232, SMIM20, LRRC34, TSHZ1, CNMD, LONP2, ARV1, RALGPS1, ADGRG3, TFF2, PRSS27, SLC4A5, IQCB1, CLDND2, C1QBP, PET100, SIN3A, DPY30, DHDH, DHFR, CAPN10, AKR1B10, ITGB1BP2,
DCK, TAF1B, ERCC6, MORN5, MRPS21, EN1, NELFA, MYL12A

Decreased expression (290):
AANAT, ABCA6, ACOT8, ACTL7A, ADAM7, ADGRB2, ADGRD1, ADGRF4, ADH4, ALPP, ANKFY1, ANKRD9, AP3M2, AP5Z1, APOL2, ARPC4, ASIP, ASNSD1, BAAT, BARX2, BCL2L10, BEND7, BEX3, BNIP3L, C1R,
C8B, CA5A, CABS1, CACNG1, CALHM4, CAND1, CAPN7, CAPRIN1, CAT, CBX5, CCDC187, CCDC73, CCDC81, CCIN, CCL17, CDA, CDK6, CDK7, CDX4, CELA2A, CER1, CH25H, CHKA, CHST15, CLDN4,
CLEC4F, CLOCK, CNP, COL9A2, CREB3L3, CROT, CRYGB, CS, CSNK2A2, CTBP2, CTPS2, CTU1, CUL2, CYP26A1, DAG1, DAGLB, DDI1, DDX3Y, DDX4, DNAJC19, ELP6, ENSA, ENTPD4, EPB41L3, EPN3,
ERCC3, EVX1, F2RL1, F2RL3, FAM170A, FAM221B, FANCD2OS, FAR1, FBXO24, FCF1, FER, FGF23, FHIP1A, FKBP6, FNIP1, FOXA1, FRAT2, FXYD3, G6PC1, GJA10, GJA8, GLP1R, GLRA1, GNA13, GPR63,
GRB7, GRIN2A, GRIN2C, GRIP1, GSTA5, HEMGN, HEXIM1, HMX2, HNF1A, HORMAD1, HPSE, HSPA1L, ICA1L, IDH3A, IGSF10, IGSF3, IL12A, IL20RA, IL9R, ING5, INTS2, INTS8, IRX4, ITIH1, KATNIP,
KCNN3, KCNV2, KDM5D, KIAA2013, KLF1, KLF6, KRT27, KRT34, KRT39, KRT83, KRTAP7-1, LINS1, LIPF, LKAAEAR1, LMAN1L, LMAN2, LOC101929327, LOC728637, LY6G6C, LYRM7, MARS1, MCM10, MDP1, MEF2B, MIOX,
MKRN3, MKS1, MOS, MS4A10, MTERF4, MYF5, MYO1G, NAA38, NAP1L4, NBEA, NCBP2, NDUFA12, NDUFA13, NEU2, NEUROD6, NHERF4, NOBOX, NOS1, NUDT6, OBP2B, OPN1SW, OTOS, OXR1, P2RX2, P2RY1,
P2RY2, PAICS, PCDHA12, PCDHB6, PCK2, PCYOX1, PCYOX1L, PDC, PDZD9, PEBP1, PEG10, PEX26, PFKFB3, PGGT1B, PHOX2A, PIP4K2C, PKD1L2, PKP3, PLD3, PLEK2, PLEKHA2, POLR3C, POU2AF1, POU4F2, PPP1R3B,
PPP1R7, PPP4R2, PRDM1, PRG2, PRL, PRSS8, PSMB11, PSMC5, PTPRCAP, RAPGEF2, RARS1, RETSAT, RND1, RND3, RNF214, RP1L1, RPL15, RPLP0, RPS27L, SAP30L, SCN4B, SCP2D1, SDC3, SGO1, SH2D1A,
SHISA5, SHROOM1, SIT1, SLC23A1, SLC25A13, SLC66A2, SLC7A6, SLC7A9, SLITRK4, SMAP2, SPAST, SPATA19, SPATC1L, SRP72, SRRM4, STMN2, STX19, SULT1C3, SUSD1, SYCN, SZRD1, TACSTD2, TBX19, TBX21, TCF23,
TEKT3, TEX35, TEX36, TM6SF2, TMED9, TMEM61, TMOD4, TMT1B, TNFRSF18, TNNC2, TNRC6B, TOR1B, TPCN1, TRAF3IP3, TREH, TRIM66, TSPAN17, TSPAN3, TTC22, UBE2D1, UBE2R2, UBE3D, UGGT1, UGT2A3, UNC79,
UPK3BL1, UQCRC2, USP26, USP9Y, UTS2, UTS2R, WRNIP1, XKRX, YIPF3, ZBTB44, ZC3H3, ZFYVE1, ZIC2, ZNF574, ZNRF4
